BA-41-QF30_10uM
Homo sapiens, Harmonizome dataset NIBR DRUG-seq U2OS MoA Box Gene Expression Profiles

Dose=10uM, N-[[2-(2,6-dioxopiperidin-3-yl)-1-oxo-3H-isoindol-5-yl]methyl]-2-phenylacetamide (Novartis, 162651960)

Link: https://pubchem.ncbi.nlm.nih.gov/compound/162651960
Set type: drug perturbation
Association: gene-drug perturbation associations by differential expression of gene following drug perturbation
Measurement: gene expression by RNA-seq

Increased expression (34):
- EIF4EBP1 (eukaryotic translation initiation factor 4E binding protein 1)
- MZT2A (mitotic spindle organizing protein 2A)
- RPLP1 (ribosomal protein lateral stalk subunit P1)
- RPL18 (ribosomal protein L18)
- CHAC1 (ChaC glutathione specific gamma-glutamylcyclotransferase 1)
- RPS19 (ribosomal protein S19)
- MYL12B (myosin light chain 12B)
- DDIT4 (DNA damage inducible transcript 4)
- COX6A1 (cytochrome c oxidase subunit 6A1)
- MZT2B (mitotic spindle organizing protein 2B)
- RPL18A (ribosomal protein L18a)
- TRIB3 (tribbles pseudokinase 3)
- SLC1A5 (solute carrier family 1 member 5)
- RPS15 (ribosomal protein S15)
- RPL38 (ribosomal protein L38)
- COX6B1 (cytochrome c oxidase subunit 6B1)
- PCK2 (phosphoenolpyruvate carboxykinase 2, mitochondrial)
- FAU (FAU ubiquitin like and ribosomal protein S30 fusion)
- PYCR1 (pyrroline-5-carboxylate reductase 1)
- MT1E (metallothionein 1E)
- PRDX5 (peroxiredoxin 5)
- RPSA (ribosomal protein SA)
- RPS27 (ribosomal protein S27)
- SSR4 (signal sequence receptor subunit 4)
- RPL35A (ribosomal protein L35a)
- RPL28 (ribosomal protein L28)
- GSTP1 (glutathione S-transferase pi 1)
- NUPR1 (nuclear protein 1, transcriptional regulator)
- ATP5MC2 (ATP synthase membrane subunit c locus 2)
- ATF4 (activating transcription factor 4)
- S100A6 (S100 calcium binding protein A6)
- COX5B (cytochrome c oxidase subunit 5B)
- UBL5 (ubiquitin like 5)
- UQCR11 (ubiquinol-cytochrome c reductase, complex III subunit XI)

Decreased expression (18):
- MYL6 (myosin light chain 6)
- NFKBIA (NFKB inhibitor alpha)
- MAGED1 (MAGE family member D1)
- RPL11 (ribosomal protein L11)
- LRRC37B (leucine rich repeat containing 37B)
- RPS14 (ribosomal protein S14)
- RXYLT1 (ribitol xylosyltransferase 1)
- ZNF740 (zinc finger protein 740)
- RBPJ (recombination signal binding protein for immunoglobulin kappa J region)
- CDC20 (cell division cycle 20)
- TARDBP (TAR DNA binding protein)
- DCAF7 (DDB1 and CUL4 associated factor 7)
- ARF6 (ARF GTPase 6)
- PPDPF (pancreatic progenitor cell differentiation and proliferation factor)
- INTS4 (integrator complex subunit 4)
- HSPA1A (heat shock protein family A (Hsp70) member 1A)
- PTMA (prothymosin alpha)
- TSPAN3 (tetraspanin 3)
